Organism: Homo sapiens
Source: Harmonizome dataset Tahoe Therapeutics Tahoe 100M Perturbation Atlas
Set type: drug perturbation
Association: gene-drug perturbation associations by differential expression of gene following drug perturbation
Measurement: gene expression by RNA-seq

Increased expression (100):
HMGCS1, ACTG1, SDC4, NCOA3, IGFBP5, ACSS2, ITGA3, ITCH, VMP1, MYH9, KRT8, GPRC5A, BZW1, CLTC, FBXL20, P4HB, NDRG1, SCD, KIAA1217, FAM13A, SERINC3, HSP90AB1, ENO1, LDHA, B2M,
TRPC4AP, INSIG1, FXR1, ADARB1, SEC23A, VCP, ELOVL5, CEMIP, PDLIM5, EIF4A2, UBE2H, MCL1, LIMCH1, RPS6KA3, G3BP2, ANXA2, MARCHF6, NRIP1, DSPP, CTNNA1, KMT2E, ELF3, ITGA2, HSPA8, SHROOM3,
SERPINA3, YTHDC1, ATP1B1, EGFR, MYL6, DYNC1H1, RBM39, MSMO1, TMSB4X, POTEF, FDFT1, HOOK2, TXNRD1, TMEM41B, AREG, ZNF841, KDM3A, IPO7, TRIO, MYO5B, FNDC3A, VEGFA, INPP4B, SPTAN1, PPME1,
RAB14, MACF1, LPP, SYTL2, ITPR1, ZFAND3, ASCC3, CWC25, PGK1, TPM3, IFIH1, KDM2A, SMYD3, ANKRD36C, PPP1R9B, PARP14, PIP4K2B, CYFIP1, RAB22A, ZC3H11A, RAB6A, ITGB1, TAOK1, DHX40, BNIP3L

Decreased expression (100):
RPL23, RPL19, HSP90AA1, TMSB10, CATSPERB, RPL35A, FTH1, RARRES1, RPS19, TRPS1, ARID4B, BCAS1, HSPA5, MLLT6, SLC7A2, PRR11, RPLP1, HMGB1, RPS12, S100A8, PPDPF, RPL35, NF1, WSB1, UBE2K,
GMDS, PIK3R3, TPT1, RPS17, RPL9, RPS8, TOP2A, RPL7A, ZNF609, RNF19A, GAPDH, SMC4, MARCKS, RPS6, SEC31A, GNAS, ASH1L, ANKRD30A, RPS29, PRRC2C, CYP1B1, RPL28, RIMS2, RPL17-C18orf32, PAWR,
RPS14, RPL8, EIF1, RPS25, PRLR, SIPA1L1, KLHL24, PHIP, SYNE2, PTMA, EIF4G3, S100A11, MDM2, ATP9A, RPS5, TOX3, GATA3, NCEH1, RPL32, PKP4, PTPRF, PSMD5, DYNLRB1, SHANK2, RPLP2,
RPS27, SIDT1, ANK3, ARHGAP35, RPS20, PLEKHG4B, ZNF652, CAPZA1, NTN4, HSPD1, RPS24, PDIA3, RPL30, EPAS1, TUBA1B, IL1RAPL2, TUBB, NME2, TNS3, MAP4, DLG1, SPECC1L, TMC5, ANKIB1, DIAPH3

Set: Fedratinib (hydrochloride hydrate)_BT-474
Fedratinib (hydrochloride hydrate) perturbation in BT-474 cell line (Tahoe Therapeutics)
